Gene set: CPC002 HA1E 6H-niguldipine-10.0
Species: Homo sapiens
Database: Enrichr library LINCS L1000 Chem Pert
Set type: genes differentially expressed after treatment with a drug or compound
Resource: https://clue.io/

Up-regulated or higher (60):
CEP76, CACYBP, NRF1, ZNRF4, ZP2, LGR5, CCL5, ZNF839, NAXD, ENDOU, CRELD2, ADAM10, CPD, CLTA, HTR3A, CACNA1G, WDR7, ATRX, ALDH7A1, CHD1L, C5, LMX1B, MTHFD2, ERLIN1, ADAMTS7,
ECD, CD40, NUBP2, CRB1, MBNL2, PKLR, CBLL1, CYP2J2, HNRNPH2, RGS9, UTP25, TFAP2A, H2AC11, PTK2B, HHLA1, ASRGL1, FZD7, CDHR1, CAPNS1, ZRSR2, EHMT1, TANK, AFF1, LOXL3, BICD2,
PTPRC, PLS1, OR1D2, LDHC, ZNF10, TNFAIP8, NOTCH1, DRD1, C2CD5, TEAD3

Down-regulated or lower (21):
ABLIM1, ADA, ARID5B, BCL7A, C11orf71, CDC14B, COL11A1, CSGALNACT2, FBLN2, FGA, GOSR2, IL16, ITIH4, LAMA3, LEPR, NRG1, RGS2, TERF2IP, TSKU, VPS26C, XBP1
